Gene list: BRD-K73540839
Species: Homo sapiens
Database: Harmonizome dataset LINCS L1000 CMAP Chemical Perturbation Consensus Signatures
Set type: small molecule perturbation
Association: gene-small molecule associations by differential expression of gene following small molecule perturbation
Measurement: gene expression by L1000 assay

Increased expression (219):
CST6 OSMR CFI CCL2 MMP26 MAP4K1 APOE MOXD1 MMP7 RELB BIRC3 ZNF264 NFKB2 EPS8 TNFRSF10B SHMT1 PLEKHA1 NPIPB3 IL33 ABTB2 DCSTAMP TRAF1 ETV5 TIMP1 SFRP1
ZNF224 CXCL14 IL17RB GGT5 F2R IL2RG POM121L2 MATN1 HLA-B PLA2G4C TRIM38 ADAMTS9 GEM MICALL2 CLDND1 CTSH SRPX ZNF384 PPP2R3A SEMA4D LIMS3 RNF39 SP100 RASGRF1 CCL21
ICAM1 MGLL HLA-E HAUS2 ZNF611 DCP1A IL37 PDPR CSF1R PIK3C2B MYO6 GSN STK17A POLR1B PROCR REM1 BPNT2 IL17RA CD63 SEMA3G SDC3 HOXB7 ERN2 MYDGF FGD6
S100B THEMIS2 CCL22 HLA-C BMP1 CHD4 WHRN ZDHHC14 TMEM120B TNFSF10 GAS7 MT1E LGALS9 HLA-F MTUS1 HNF1B RBM5 ZNF721 DYNLT3 YWHAB SPIB EGFR SLC25A5 OGDHL FMO1
SKAP1 GPNMB COL15A1 SLC67A1-AS MYO1E COBL DIPK2B KRT2 GPRIN2 SVEP1 TCN2 CYTH2 HYAL1 MAFF RNF125 MAPK13 CTSC MFSD11 RETREG1 TRPC6 IFI27 ARHGAP29 TCF7 IFNGR1 TCTN1
BBOX1 GPR15 LPXN SLC47A1 EDN3 CDK7 GRB10 CCL19 SEPTIN4 FRMD4A SLC17A5 ADAM28 PDCD6 FBXW12 POU2F1 CITED1 KDSR ZMAT3 WNT7A PFKFB4 DAB2 AQP7 FNTB ERAP2 RHOC
IRF9 TSPAN1 CBR3 HOXA5 SPSB1 ESR1 SEMA3A PLLP GRM4 CTNNA1 SEMA6D UBE2H MITF FUZ MGP TENT5A IL18 BAG1 EMX2 PANX1 DIP2A PTPRE GGNBP2 MX1 IFIH1
TFPI2 NT5E UBQLN4 SPARC ZNF160 CLN8 PDK1 HLA-DOB IFI44L CHST5 OAS3 OSBPL1A IFI6 MED17 SPDEF WDR91 SERPINA5 KRT9 SEL1L3 BTBD18 NOD1 CD37 MIA RPL36AL USP18
ITGA9 RAPGEF5 HLA-A NOCT GTF2H3 PPARD THBS2 DPY19L1 LDB1 SPN TTC21B PTPRB GLRX NAP1L1 IL9R DHX8 BNIP3L ISG20 PTPN6

Decreased expression (292):
PDS5B, KIF5C, ZNF692, TREM1, KIAA0586, DGKB, ZNF813, ALMS1, OBI1, PPP4R3B, RFPL1S, DCAF17, SMAD6, GABRA3, ZNF280D, SLC30A4, SCAPER, APOBEC3A, WDHD1, ABAT, DLEU1, ABCA11P, ATP11B, MED20, C9orf40,
RBL1, MYT1L, SLC15A2, TAGLN, LYPD3, PPM1E, B3GALT2, KLHL23, ZNF804A, CCT4, MLH3, SLC30A10, KRTAP1-1, THADA, PUS7L, HAS1, EPM2A, DTWD1, EDDM3A, TRA2B, PITX2, TMEM127, ACP3, EIF4E, TIMM17B,
MIR600HG, ZNF177, KPTN, ABCC10, ZNF257, KCNAB1, FPR2, RNASEH2B, WASF1, MGAM, KRT24, TMA16, EIPR1, NACA2, S100A12, PADI4, BCL11A, POLR3B, SRBD1, CLGN, MED27, SUV39H2, TASP1, ZNF236, PHACTR1,
LYRM1, PRC1, GGPS1, MACIR, MRPS18C, ZNF613, ZFP69B, HIC2, DLGAP5, DCX, SLITRK5, CNKSR2, KRT12, CLIC3, MBNL3, GDI2, STOML1, KLK3, KARS1, MORC1, GALK2, SEMG2, DPY19L2P2, ZNF202, VPS54,
GFI1B, ANAPC13, TTLL12, AFP, GNPAT, GYPE, GIN1, LILRP2, KCNC2, PIGB, ZNF493, ENOX2, CLCN4, TRMT1L, GNG4, CAMKMT, INTS3, CCDC92, APC, FZD5, ERLIN2, GALNT1, INTS12, NSD2, MUC7,
MED7, TMPRSS2, MTHFD2L, TMEM38B, THNSL1, ADAM7, CA14, SYCP1, PATZ1, ESM1, HES1, TMEM268, PPIA, ACTL6A, AHSG, RAD51, PKP1, CRISP3, RPA4, ZNF571, ARHGAP11A, CCL25, APOA2, NUDT4, PTTG2,
HAUS6, ZNF287, NLRP3, MLH1, FUT9, ASMT, PSMG1, LPAR4, BTBD8, IL26, SMC6, PCDHA2, EHD1, STYXL1, RAG2, DMXL1, FAM13C, TBC1D13, PAX9, ZSCAN12, RFPL2, EDDM3B, RAP1GDS1, YARS1, ZNF185,
GLMN, KIF21B, ARB2A, SFMBT1, GLRA3, XK, TMPRSS11E, PITX1, AP3S2, TMEM184C, FFAR2, BORCS8, TIMM8A, PCNX4, ADGRA3, SCMH1, TSPYL5, CLCC1, ZNF208, CASD1, SPRR3, MPP1, ZMYM4, ROCK2, LIN28A,
KRABD4, ERBB4, HMG20A, DGKI, CENPE, AARSD1, CEP63, BSPRY, PWAR5, ZBTB22, IL1RN, HMGN5, TCEAL2, KLK2, CRISPLD2, PCYOX1L, NME8, NINJ2, PAPOLG, CACNA1A, STEAP1, MCF2, RASGRP2, EGFL7, COL11A1,
LMO7, KRT16, KAT8, ENC1, FBXL4, IGLL1, PHKB, PRKCI, GATA4, GPR85, PEX14, ATRNL1, NFE2, PARG, SEMG1, SHISAL1, ACSBG2, CKAP4, PARN, BRCA2, TMEM35A, DESI1, INTS8, ICE2, KRTAP5-9,
AP1AR, CUX2, ATAT1, HBZ, CC2D2B, IFT70A, TRDMT1, TTC4, ACTR3B, PAK1IP1, TFRC, CHRM3, DRG1, HTN3, MAGEB3, IDO1, CCDC88C, RPL23AP7, SGF29, TDRD1, SLC22A4, PLCL1, RAD21L1, PJA1, ESRRG,
RIT2, PSPH, ENO3, COL5A1, KRT13, LRRC2, COQ2, IL17A, R3HDM1, SLC25A17, KATNBL1, DEFB126, CCDC121, SMYD3, CRISP1, TACC3, EXOSC8
